Organism: Homo sapiens
Source: Harmonizome dataset Tahoe Therapeutics Tahoe 100M Perturbation Atlas
Set type: drug perturbation
Association: gene-drug perturbation associations by differential expression of gene following drug perturbation
Measurement: gene expression by RNA-seq

Increased expression (100):
HSP90AA1 RPS12 S100A6 ZFP36L1 LAMB3 RBM25 TMF1 CSTB PTMA P4HA1 SOX4 FBXO32 BZW1 POTEF JUP IFI27 WSB1 ACBD3 TMSB4X LMNA CTSS SRP54 RPL35A TPM4 DDX60
MSN RPS3 B4GALT5 RPS2 MT2A ITCH RAB11FIP1 RAI14 KDELR1 RPL26 HSP90AB1 RPL9 SEC61G BASP1 TOP2A TPM3 DUSP5 CLDN4 SUPT5H FBXL20 IGFBP3 UBE2C SLC2A3 PSMA7 ISG15
RCOR1 NPEPPS UBXN4 PPIG BBX MYO6 CD63 CBX3 IRF7 ABCA1 VEGFA PLAUR FTL SYAP1 TMPRSS2 RPL18 SNX6 KDM7A RPL12 CTNNB1 HLA-A DHRS7 F3 NCOA2 BLZF1
ESRP1 BAZ1B ZMYM2 GNB2 HDGF GGNBP2 ESYT2 KTN1 AP3B1 PSMA4 KMT2C NDUFB9 MLLT10 EXOC1 CAVIN1 S100A13 FOSL1 CEBPD RAB6A CDK7 HLA-B CAMLG UBE2D2 SLU7 LGALS3

Decreased expression (100):
- HSPA5 (heat shock protein family A (Hsp70) member 5)
- FN1 (fibronectin 1)
- GAPDH (glyceraldehyde-3-phosphate dehydrogenase)
- DCBLD2 (discoidin, CUB and LCCL domain containing 2)
- ASPH (aspartate beta-hydroxylase)
- ALCAM (activated leukocyte cell adhesion molecule)
- HSP90B1 (heat shock protein 90 beta family member 1)
- FNDC3B (fibronectin type III domain containing 3B)
- NAMPT (nicotinamide phosphoribosyltransferase)
- ELL2 (elongation factor for RNA polymerase II 2)
- ZSWIM6 (zinc finger SWIM-type containing 6)
- LMO7 (LIM domain 7)
- SAMD4A (sterile alpha motif domain containing 4A)
- RPS23 (ribosomal protein S23)
- CD55 (CD55 molecule (Cromer blood group))
- ANXA2 (annexin A2)
- CAPN2 (calpain 2)
- BHLHE40 (basic helix-loop-helix family member e40)
- MAL2 (mal, T cell differentiation protein 2)
- PABPC1 (poly(A) binding protein cytoplasmic 1)
- MBNL1 (muscleblind like splicing regulator 1)
- NEDD4L (NEDD4 like E3 ubiquitin protein ligase)
- ABTB2 (ankyrin repeat and BTB domain containing 2)
- AHNAK (AHNAK nucleoprotein)
- S100A10 (S100 calcium binding protein A10)
- KRT7 (keratin 7)
- UBC (ubiquitin C)
- ERRFI1 (ERBB receptor feedback inhibitor 1)
- TM4SF1 (transmembrane 4 L six family member 1)
- TRIO (trio Rho guanine nucleotide exchange factor)
- TBL1XR1 (TBL1X/Y related 1)
- RUNX1 (RUNX family transcription factor 1)
- LAMC2 (laminin subunit gamma 2)
- SLC38A1 (solute carrier family 38 member 1)
- PTK2 (protein tyrosine kinase 2)
- PGK1 (phosphoglycerate kinase 1)
- EPS8 (EGFR pathway substrate 8, signaling adaptor)
- ACTG1 (actin gamma 1)
- YWHAZ (tyrosine 3-monooxygenase/tryptophan 5-monooxygenase activation protein zeta)
- SMAD3 (SMAD family member 3)
- NRIP1 (nuclear receptor interacting protein 1)
- SCD (stearoyl-CoA desaturase)
- EFNA5 (ephrin A5)
- PKM (pyruvate kinase M1/2)
- MYH9 (myosin heavy chain 9)
- UPP1 (uridine phosphorylase 1)
- ERBIN (erbb2 interacting protein)
- PALLD (palladin, cytoskeletal associated protein)
- UBE2E2 (ubiquitin conjugating enzyme E2 E2)
- ARHGAP5 (Rho GTPase activating protein 5)
- RPL8 (ribosomal protein L8)
- ASH1L (ASH1 like histone lysine methyltransferase)
- TXNRD1 (thioredoxin reductase 1)
- ITGB1 (integrin subunit beta 1)
- SPTBN1 (spectrin beta, non-erythrocytic 1)
- SMURF2 (SMAD specific E3 ubiquitin protein ligase 2)
- APLP2 (amyloid beta precursor like protein 2)
- SLC5A3 (solute carrier family 5 member 3)
- RPL11 (ribosomal protein L11)
- HNRNPH1 (heterogeneous nuclear ribonucleoprotein H1)
- EGFR (epidermal growth factor receptor)
- ELF3 (E74 like ETS transcription factor 3)
- HNRNPA2B1 (heterogeneous nuclear ribonucleoprotein A2/B1)
- RAD21 (RAD21 cohesin complex component)
- SGMS2 (sphingomyelin synthase 2)
- MARCHF6 (membrane associated ring-CH-type finger 6)
- PPP2R2A (protein phosphatase 2 regulatory subunit Balpha)
- KIAA1217 (KIAA1217)
- SQSTM1 (sequestosome 1)
- MAP4 (microtubule associated protein 4)
- ARF1 (ARF GTPase 1)
- MAP4K5 (mitogen-activated protein kinase kinase kinase kinase 5)
- NR3C1 (nuclear receptor subfamily 3 group C member 1)
- UGDH (UDP-glucose 6-dehydrogenase)
- HMGA1 (high mobility group AT-hook 1)
- EXT1 (exostosin glycosyltransferase 1)
- HIVEP2 (HIVEP zinc finger 2)
- RHEB (Ras homolog, mTORC1 binding)
- RHOBTB3 (Rho related BTB domain containing 3)
- NDRG1 (N-myc downstream regulated 1)
- DLG1 (discs large MAGUK scaffold protein 1)
- SH3RF1 (SH3 domain containing ring finger 1)
- APP (amyloid beta precursor protein)
- DST (dystonin)
- RPS6 (ribosomal protein S6)
- RHOA (ras homolog family member A)
- RICTOR (RPTOR independent companion of MTOR complex 2)
- PLAU (plasminogen activator, urokinase)
- NFKB1 (nuclear factor kappa B subunit 1)
- RASA2 (RAS p21 protein activator 2)
- SH3KBP1 (SH3 domain containing kinase binding protein 1)
- RBPJ (recombination signal binding protein for immunoglobulin kappa J region)
- CASK (calcium/calmodulin dependent serine protein kinase)
- USP15 (ubiquitin specific peptidase 15)
- NAV2 (neuron navigator 2)
- ZFAND3 (zinc finger AN1-type containing 3)
- CD46 (CD46 molecule)
- ATXN1 (ataxin 1)
- ZC3H11A (zinc finger CCCH-type containing 11A)
- PTP4A2 (protein tyrosine phosphatase 4A2)

Gene set: Almonertinib (hydrochloride)_NCI-H2347
Almonertinib (hydrochloride) perturbation in NCI-H2347 cell line (Tahoe Therapeutics)
